Organism: Homo sapiens
Source: Enrichr library LINCS L1000 Chem Pert
Set type: genes differentially expressed after treatment with a drug or compound
Resource: https://clue.io/

Up-regulated or higher (134):
- AASS (aminoadipate-semialdehyde synthase)
- ABCA4 (ATP binding cassette subfamily A member 4)
- ACSL1 (acyl-CoA synthetase long chain family member 1)
- ADAM11 (ADAM metallopeptidase domain 11)
- ADCY2 (adenylate cyclase 2)
- ADH5 (alcohol dehydrogenase 5 (class III), chi polypeptide)
- AK2 (adenylate kinase 2)
- AKAP13 (A-kinase anchoring protein 13)
- AKR1C3 (aldo-keto reductase family 1 member C3)
- ALDH18A1 (aldehyde dehydrogenase 18 family member A1)
- ANK1 (ankyrin 1)
- ANO2 (anoctamin 2)
- APMAP (adipocyte plasma membrane associated protein)
- APOBEC3G (apolipoprotein B mRNA editing enzyme catalytic subunit 3G)
- APOE (apolipoprotein E)
- ARHGAP19 (Rho GTPase activating protein 19)
- ATP2B1 (ATPase plasma membrane Ca2+ transporting 1)
- ATP5MJ (ATP synthase membrane subunit j)
- B9D2 (B9 domain containing 2)
- BFSP2 (beaded filament structural protein 2)
- BMP1 (bone morphogenetic protein 1)
- BMP3 (bone morphogenetic protein 3)
- BTN3A2 (butyrophilin subfamily 3 member A2)
- C11orf71 (chromosome 11 open reading frame 71)
- C5 (complement C5)
- CACNA1I (calcium voltage-gated channel subunit alpha1 I)
- CALU (calumenin)
- CASP10 (caspase 10)
- CAV2 (caveolin 2)
- CBLL1 (Cbl proto-oncogene like 1)
- CCDC59 (coiled-coil domain containing 59)
- CCDC92 (coiled-coil domain containing 92)
- CCR9 (C-C motif chemokine receptor 9)
- CD44 (CD44 molecule (IN blood group))
- CDC14B (cell division cycle 14B)
- CDC25B (cell division cycle 25B)
- CDHR1 (cadherin related family member 1)
- CEP72 (centrosomal protein 72)
- CFH (complement factor H)
- CGREF1 (cell growth regulator with EF-hand domain 1)
- CHD1L (chromodomain helicase DNA binding protein 1 like)
- CHRNB1 (cholinergic receptor nicotinic beta 1 subunit)
- CLEC4A (C-type lectin domain family 4 member A)
- CLN5 (CLN5 lysosomal BMP synthase)
- CLOCK (clock circadian regulator)
- COCH (cochlin)
- CORO1A (coronin 1A)
- CPNE6 (copine 6)
- CRY2 (cryptochrome circadian regulator 2)
- CTTN (cortactin)
- CYP4F11 (cytochrome P450 family 4 subfamily F member 11)
- DCAF11 (DDB1 and CUL4 associated factor 11)
- DCK (deoxycytidine kinase)
- DFFB (DNA fragmentation factor subunit beta)
- DICER1 (dicer 1, ribonuclease III)
- EDA2R (ectodysplasin A2 receptor)
- EDDM3B (epididymal protein 3B)
- ENPP1 (ectonucleotide pyrophosphatase/phosphodiesterase 1)
- EPS8 (EGFR pathway substrate 8, signaling adaptor)
- ERAL1 (Era like 12S mitochondrial rRNA chaperone 1)
- ERLIN1 (ER lipid raft associated 1)
- FBXO41 (F-box protein 41)
- FGFR1 (fibroblast growth factor receptor 1)
- FLJ42627 (uncharacterized LOC645644)
- GHR (growth hormone receptor)
- GRN (granulin precursor)
- HADHA (hydroxyacyl-CoA dehydrogenase trifunctional multienzyme complex subunit alpha)
- HDC (histidine decarboxylase)
- HEY1 (hes related family bHLH transcription factor with YRPW motif 1)
- HHEX (hematopoietically expressed homeobox)
- HLA-DMA (major histocompatibility complex, class II, DM alpha)
- HLA-DRA (major histocompatibility complex, class II, DR alpha)
- HS3ST1 (heparan sulfate-glucosamine 3-sulfotransferase 1)
- HSP90B1 (heat shock protein 90 beta family member 1)
- IQGAP1 (IQ motif containing GTPase activating protein 1)
- ITGB3 (integrin subunit beta 3)
- KDM4A (lysine demethylase 4A)
- KRT10 (keratin 10)
- LHCGR (luteinizing hormone/choriogonadotropin receptor)
- MAP2K2 (mitogen-activated protein kinase kinase 2)
- MEIS3P1 (Meis homeobox 3 pseudogene 1)
- NCR3 (natural cytotoxicity triggering receptor 3)
- NFKBIA (NFKB inhibitor alpha)
- NKAPD1 (NKAP domain containing 1)
- NOTCH1 (notch receptor 1)
- NOX4 (NADPH oxidase 4)
- NPY (neuropeptide Y)
- NQO2 (N-ribosyldihydronicotinamide:quinone dehydrogenase 2)
- NUDT21 (nudix hydrolase 21)
- OAS1 (2'-5'-oligoadenylate synthetase 1)
- PAX4 (paired box 4)
- PAX8 (paired box 8)
- PKLR (pyruvate kinase L/R)
- PKP3 (plakophilin 3)
- PLCE1 (phospholipase C epsilon 1)
- PLP1 (proteolipid protein 1)
- PLXDC1 (plexin domain containing 1)
- PLXNA1 (plexin A1)
- PMPCA (peptidase, mitochondrial processing subunit alpha)
- PPP1R14B (protein phosphatase 1 regulatory inhibitor subunit 14B)
- PPP2R5D (protein phosphatase 2 regulatory subunit B'delta)
- PRCP (prolylcarboxypeptidase)
- PRY (PTPN13 like Y-linked)
- PTK2B (protein tyrosine kinase 2 beta)
- QKI (QKI, KH domain containing RNA binding)
- RABL6 (RAB, member RAS oncogene family like 6)
- RADX (RPA1 related single stranded DNA binding protein, X-linked)
- RBM15B (RNA binding motif protein 15B)
- RFPL2 (ret finger protein like 2)
- RFX1 (regulatory factor X1)
- RGS5 (regulator of G protein signaling 5)
- RPL18 (ribosomal protein L18)
- SIKE1 (suppressor of IKBKE 1)
- SIRT3 (sirtuin 3)
- SLC22A1 (solute carrier family 22 member 1)
- SLC2A6 (solute carrier family 2 member 6)
- SLC30A10 (solute carrier family 30 member 10)
- SLC3A2 (solute carrier family 3 member 2)
- SOX11 (SRY-box transcription factor 11)
- SPAG7 (sperm associated antigen 7)
- SPPL2B (signal peptide peptidase like 2B)
- SSTR3 (somatostatin receptor 3)
- ST3GAL6 (ST3 beta-galactoside alpha-2,3-sialyltransferase 6)
- STIMATE (STIM activating enhancer)
- SYK (spleen associated tyrosine kinase)
- SYNGR3 (synaptogyrin 3)
- TANK (TRAF family member associated NFKB activator)
- TCP11L1 (t-complex 11 like 1)
- TLCD3A (TLC domain containing 3A)
- TMEM230 (transmembrane protein 230)
- UBQLN2 (ubiquilin 2)
- WSB1 (WD repeat and SOCS box containing 1)
- XBP1 (X-box binding protein 1)
- ZC3H7B (zinc finger CCCH-type containing 7B)

Down-regulated or lower (52):
- ACSL5 (acyl-CoA synthetase long chain family member 5)
- AGPAT5 (1-acylglycerol-3-phosphate O-acyltransferase 5)
- AKR7A3 (aldo-keto reductase family 7 member A3)
- ANKRD36BP2 (ankyrin repeat domain 36B pseudogene 2)
- APBA2 (amyloid beta precursor protein binding family A member 2)
- APBB2 (amyloid beta precursor protein binding family B member 2)
- CABIN1 (calcineurin binding protein 1)
- CALM3 (calmodulin 3)
- CAPNS1 (calpain small subunit 1)
- CAPRIN2 (caprin family member 2)
- CDK1 (cyclin dependent kinase 1)
- CISD1 (CDGSH iron sulfur domain 1)
- CR2 (complement C3d receptor 2)
- CTTN (cortactin)
- CYB5B (cytochrome b5 type B)
- CYP1A1 (cytochrome P450 family 1 subfamily A member 1)
- DCAF6 (DDB1 and CUL4 associated factor 6)
- DPP6 (dipeptidyl peptidase like 6)
- EFCAB14 (EF-hand calcium binding domain 14)
- EGLN1 (egl-9 family hypoxia inducible factor 1)
- FABP7 (fatty acid binding protein 7)
- FKBP4 (FKBP prolyl isomerase 4)
- GABRQ (gamma-aminobutyric acid type A receptor subunit theta)
- GATA2 (GATA binding protein 2)
- GNA11 (G protein subunit alpha 11)
- H2BC8 (H2B clustered histone 8)
- JADE2 (jade family PHD finger 2)
- MYL9 (myosin light chain 9)
- NIBAN1 (niban apoptosis regulator 1)
- P4HA2 (prolyl 4-hydroxylase subunit alpha 2)
- PAICS (phosphoribosylaminoimidazole carboxylase and phosphoribosylaminoimidazolesuccinocarboxamide synthase)
- PTPRK (protein tyrosine phosphatase receptor type K)
- SMNDC1 (survival motor neuron domain containing 1)
- SPTAN1 (spectrin alpha, non-erythrocytic 1)
- TLR4 (toll like receptor 4)
- TMEM242 (transmembrane protein 242)
- WNT6 (Wnt family member 6)
- YRDC (yrdC N6-threonylcarbamoyltransferase domain containing)
- ZMYM2 (zinc finger MYM-type containing 2)
- ZNF148 (zinc finger protein 148)
- ZNF783 (zinc finger protein 783)
- ZNF787 (zinc finger protein 787)
- ZNF79 (zinc finger protein 79)
- ZNF839 (zinc finger protein 839)
- ZNF862 (zinc finger protein 862)
- ZNHIT2 (zinc finger HIT-type containing 2)
- ZNHIT3 (zinc finger HIT-type containing 3)
- ZNHIT6 (zinc finger HIT-type containing 6)
- ZPBP (zona pellucida binding protein)
- ZSCAN12 (zinc finger and SCAN domain containing 12)
- ZSCAN16 (zinc finger and SCAN domain containing 16)
- ZYX (zyxin)

Gene list: CPC009 VCAP 24H-BRD-K52321331-10.0
